Organism: Homo sapiens
Source: Enrichr library LINCS L1000 Chem Pert
Set type: genes differentially expressed after treatment with a drug or compound
Resource: https://clue.io/

Up-regulated or higher (71):
- AAK1 (AP2 associated kinase 1)
- ADAM22 (ADAM metallopeptidase domain 22)
- ADAM23 (ADAM metallopeptidase domain 23)
- ADRA1A (adrenoceptor alpha 1A)
- ALDOB (aldolase, fructose-bisphosphate B)
- ALMS1 (ALMS1 centrosome and basal body associated protein)
- AMT (aminomethyltransferase)
- AMZ2 (archaelysin family metallopeptidase 2)
- ANKRD12 (ankyrin repeat domain 12)
- APOE (apolipoprotein E)
- ARHGAP19 (Rho GTPase activating protein 19)
- ARHGAP22 (Rho GTPase activating protein 22)
- ASRGL1 (asparaginase and isoaspartyl peptidase 1)
- BNC2 (basonuclin zinc finger protein 2)
- C11ORF48
- CAPG (capping actin protein, gelsolin like)
- CD40 (CD40 molecule)
- CD81 (CD81 molecule)
- CDC40 (cell division cycle 40)
- CDHR1 (cadherin related family member 1)
- CDV3 (CDV3 homolog)
- CENPI (centromere protein I)
- CGGBP1 (CGG triplet repeat binding protein 1)
- CLN3 (CLN3 lysosomal/endosomal transmembrane protein, battenin)
- CREB1 (cAMP responsive element binding protein 1)
- CTBP2 (C-terminal binding protein 2)
- CYP2A6 (cytochrome P450 family 2 subfamily A member 6)
- DBH (dopamine beta-hydroxylase)
- DCAF7 (DDB1 and CUL4 associated factor 7)
- DEXI (Dexi homolog)
- DHRS2 (dehydrogenase/reductase 2)
- DICER1 (dicer 1, ribonuclease III)
- DKFZP434A062 (uncharacterized LOC26102)
- DPT (dermatopontin)
- DTL (denticleless E3 ubiquitin protein ligase adapter)
- ENDOU (endonuclease, poly(U) specific)
- EP300 (EP300 lysine acetyltransferase)
- ERAP1 (endoplasmic reticulum aminopeptidase 1)
- ERGIC3 (ERGIC and golgi 3)
- ERLIN1 (ER lipid raft associated 1)
- FAM149B1 (family with sequence similarity 149 member B1)
- FH (fumarate hydratase)
- GNL3L (G protein nucleolar 3 like)
- GRN (granulin precursor)
- GYS1 (glycogen synthase 1)
- HERC6 (HECT and RLD domain containing E3 ubiquitin protein ligase family member 6)
- HOXD9 (homeobox D9)
- HSP90B1 (heat shock protein 90 beta family member 1)
- HSPH1 (heat shock protein family H (Hsp110) member 1)
- IGHM (immunoglobulin heavy constant mu)
- LOXL1 (lysyl oxidase like 1)
- MBNL2 (muscleblind like splicing regulator 2)
- MELK (maternal embryonic leucine zipper kinase)
- NRL (neural retina leucine zipper)
- PKP3 (plakophilin 3)
- PLEKHM1 (pleckstrin homology and RUN domain containing M1)
- PLPBP (pyridoxal phosphate binding protein)
- PMM2 (phosphomannomutase 2)
- PROS1 (protein S)
- PRPF18 (pre-mRNA processing factor 18)
- PTK2B (protein tyrosine kinase 2 beta)
- SH3BP5 (SH3 domain binding protein 5)
- SMC1A (structural maintenance of chromosomes 1A)
- SNCA (synuclein alpha)
- SYNGR3 (synaptogyrin 3)
- TLCD3A (TLC domain containing 3A)
- TMEM258 (transmembrane protein 258)
- TP53 (tumor protein p53)
- UBQLN2 (ubiquilin 2)
- VWA7 (von Willebrand factor A domain containing 7)
- ZC3H7B (zinc finger CCCH-type containing 7B)

Down-regulated or lower (100):
- AASDHPPT (aminoadipate-semialdehyde dehydrogenase-phosphopantetheinyl transferase)
- ABCD1 (ATP binding cassette subfamily D member 1)
- ABCG1 (ATP binding cassette subfamily G member 1)
- ACTB (actin beta)
- ADAM12 (ADAM metallopeptidase domain 12)
- ADAM22 (ADAM metallopeptidase domain 22)
- ADAM5 (ADAM metallopeptidase domain 5 (pseudogene))
- ADAR (adenosine deaminase RNA specific)
- ADD3 (adducin 3)
- ALAD (aminolevulinate dehydratase)
- ALDH1B1 (aldehyde dehydrogenase 1 family member B1)
- ALDH6A1 (aldehyde dehydrogenase 6 family member A1)
- ANKRD36BP2 (ankyrin repeat domain 36B pseudogene 2)
- APMAP (adipocyte plasma membrane associated protein)
- ARAP2 (ArfGAP with RhoGAP domain, ankyrin repeat and PH domain 2)
- ARHGAP35 (Rho GTPase activating protein 35)
- ARL1 (ARF like GTPase 1)
- ARL6IP4 (ARF like GTPase 6 interacting protein 4)
- ARRB2 (arrestin beta 2)
- ASMT (acetylserotonin O-methyltransferase)
- ATP2A3 (ATPase sarcoplasmic/endoplasmic reticulum Ca2+ transporting 3)
- ATP6V1D (ATPase H+ transporting V1 subunit D)
- ATP9A (ATPase phospholipid transporting 9A)
- BABAM2 (BRISC and BRCA1 A complex member 2)
- BCAR3 (BCAR3 adaptor protein, NSP family member)
- BCL6 (BCL6 transcription repressor)
- C14orf93 (chromosome 14 open reading frame 93)
- CACNA1A (calcium voltage-gated channel subunit alpha1 A)
- CACNG1 (calcium voltage-gated channel auxiliary subunit gamma 1)
- CAPN3 (calpain 3)
- CAPNS1 (calpain small subunit 1)
- CASP10 (caspase 10)
- CBLB (Cbl proto-oncogene B)
- CCL18 (C-C motif chemokine ligand 18)
- CCNC (cyclin C)
- CD3G (CD3 gamma subunit of T-cell receptor complex)
- CES3 (carboxylesterase 3)
- CHD3 (chromodomain helicase DNA binding protein 3)
- CNOT4 (CCR4-NOT transcription complex subunit 4)
- COA1 (cytochrome c oxidase assembly factor 1)
- CPSF7 (cleavage and polyadenylation specific factor 7)
- CRK (CRK proto-oncogene, adaptor protein)
- CTRL (chymotrypsin like)
- DBP (D-box binding PAR bZIP transcription factor)
- DSP (desmoplakin)
- DUSP3 (dual specificity phosphatase 3)
- DUSP7 (dual specificity phosphatase 7)
- DYNLL1 (dynein light chain LC8-type 1)
- ELAVL1 (ELAV like RNA binding protein 1)
- ELK4 (ETS transcription factor ELK4)
- ETF1 (eukaryotic translation termination factor 1)
- FADS3 (fatty acid desaturase 3)
- FAM162A (family with sequence similarity 162 member A)
- FASTKD1 (FASTK mitochondrial RNA regulator 1)
- FBLN2 (fibulin 2)
- FBRS (fibrosin)
- FCRL2 (Fc receptor like 2)
- FLAD1 (flavin adenine dinucleotide synthetase 1)
- FMO2 (flavin containing dimethylaniline monoxygenase 2)
- FOLH1 (folate hydrolase 1)
- FOXN1 (forkhead box N1)
- GAR1 (GAR1 ribonucleoprotein)
- GGCX (gamma-glutamyl carboxylase)
- GNPAT (glyceronephosphate O-acyltransferase)
- GPD2 (glycerol-3-phosphate dehydrogenase 2)
- GPLD1 (glycosylphosphatidylinositol specific phospholipase D1)
- GPR161 (G protein-coupled receptor 161)
- GUCY1A2 (guanylate cyclase 1 soluble subunit alpha 2)
- HLA-DRA (major histocompatibility complex, class II, DR alpha)
- IRF5 (interferon regulatory factor 5)
- JMJD6 (jumonji domain containing 6, arginine demethylase and lysine hydroxylase)
- KIFBP (kinesin family binding protein)
- LAGE3 (L antigen family member 3)
- LBR (lamin B receptor)
- LPGAT1 (lysophosphatidylglycerol acyltransferase 1)
- LRRC15 (leucine rich repeat containing 15)
- MIF (macrophage migration inhibitory factor)
- MIR9-1HG (MIR9-1 host gene)
- MNAT1 (MNAT1 component of CDK activating kinase)
- MSH6 (mutS homolog 6)
- MYL9 (myosin light chain 9)
- NALF2 (NALCN channel auxiliary factor 2)
- NNT (nicotinamide nucleotide transhydrogenase)
- NRP1 (neuropilin 1)
- PIP4K2B (phosphatidylinositol-5-phosphate 4-kinase type 2 beta)
- POP4 (POP4 ribonuclease P/MRP subunit)
- PPAT (phosphoribosyl pyrophosphate amidotransferase)
- PPP1R14B (protein phosphatase 1 regulatory inhibitor subunit 14B)
- RETREG2 (reticulophagy regulator family member 2)
- SATB1 (SATB homeobox 1)
- SPAG7 (sperm associated antigen 7)
- STAT5B (signal transducer and activator of transcription 5B)
- TACC2 (transforming acidic coiled-coil containing protein 2)
- TIMELESS (timeless circadian regulator)
- TMEM109 (transmembrane protein 109)
- TMEM230 (transmembrane protein 230)
- TRAPPC6A (trafficking protein particle complex subunit 6A)
- TSPAN3 (tetraspanin 3)
- WIPF2 (WAS/WASL interacting protein family member 2)
- ZNF10 (zinc finger protein 10)

Gene list: CPC007 MCF7 24H-BRD-A58924247-10.0
